# CPC016 A549 24H-cucurbitacin i-10.0

Organism: Homo sapiens
Source: Enrichr library LINCS L1000 Chem Pert
Set type: genes differentially expressed after treatment with a drug or compound
Resource: https://clue.io/

Up-regulated or higher (95):
CCR9, CEP83, ADCY2, POU5F1P4, CRLF2, OGT, VPS26C, SNCA, HNRNPM, FDFT1, ANP32A, DPP3, CCNA2, GAR1, CRBN, BCR, FOXF1, ABCA6, HEMK1, LSM14A, EIF4B, JPT2, DHRS2, IKBKB, TRIM13,
HSD17B11, AAK1, CTSB, C2CD5, ARHGAP19, CEP76, DPT, CENPI, ASMT, EMC7, ARMH3, CYP2W1, CTBP2, CNPY2, ADD3, MARS1, ADRA2A, SLC27A3, LAP3, BTF3P11, ASCL1, FFAR2, GAPDH, PSMC6, BRD3OS,
STX1A, SGF29, ERG28, TTC23, EHD1, CREB1, ASRGL1, DNMT3L, ATP6V0E2, ADH5, CD33, CD80, CYP3A43, CBX8, CD209, EIF1AX, AKR1C2, DST, CDH3, CGGBP1, B4GALT1, DNTTIP2, SEC61A2, CDC25B, ELAVL1,
CLDN14, QTGAL, LOC644450, ABCA5, LCN2, NOS3, DERA, TLCD3A, NPC1, CROCC, GFAP, MNAT1, APOE, REEP5, CCDC22, FRS2, TATDN2, BET1, SH3BP5, BHLHE40

Down-regulated or lower (141):
ABCE1, ACADL, ACTB, ADAM5, ADAMTS7, ADCY1, ADGRE3, AGGF1, AJAP1, AKIRIN2-AS1, AKR1A1, ALAD, ALDOA, ALOX12B, ALPL, AMD1, ANAPC5, ANKHD1, ANKRD12, ANKRD34C, ANXA3, ANXA5, AP1S2, API5, APOA1,
ARHGDIB, ARL1, ARSD, ATN1, ATP2B2, ATP5MJ, ATP6V1D, ATP8B2, ATP8B4, ATP9A, AURKA, BCAR3, BCAT1, BCL6, BEX4, BTD, BTN3A1, C14orf93, C2CD2, C7, CACNA1I, CALR, CALU, CAPN1, CAPN3,
CCDC81, CCL18, CD86, CDC14B, CDC16, CDS1, CENPA, CES3, CHRNA4, CIAO3, CILP, CNTLN, COA1, COPS7B, CRB1, CRK, CYLC1, DAXX, DCAKD, DEGS1, DLX4, DOCK9, DRD1, DUSP3, EED,
ELAVL4, FERMT2, FKBP14, FOLH1, FXYD3, FZD7, GABRG2, GFI1B, GNB3, GPATCH3, GPLD1, GPX7, GRK3, GUCY1A2, H2AC6, H2BC5, IDH3G, IGF1R, IKBKE, IL1B, IL1R1, IPO7, JMJD6, KCND3, KIAA0319L,
KIFBP, KNG1, KXD1, LAGE3, LAMA3, LBR, LHCGR, LPCAT4, LRCH1, LSR, LYST, MAMLD1, MARF1, MPP3, MYL9, MYO1F, NRSN2, NRTN, OPLAH, PAFAH1B3, PLEKHH3, PPIB, PPIC, PPID, PPP1R13B,
PRL, PTPRC, RFC2, RPL39L, SACK1E, SLC1A4, SMYD3, STAT5B, TBPL1, TDRD3, TGFBR2, TIMM17B, TOR1A, WASF3, XBP1, ZC2HC1C
